Organism: Homo sapiens
Source: Enrichr library Old CMAP
Set type: genes differentially expressed after treatment with a drug or compound
Resource: http://www.broadinstitute.org/cmap/

Up-regulated or higher (100):
NCR2, FLOT1, DGCR11, S100A1, LOC100293559, SPAG11A, PDZD2, DLK2, ARNT, GRM1, TLN2, MUC2, AQP3, NADK, ZBED4, RRP12, HTR1B, NMT1, CLN8, NUDT4, ELL, HSPH1, VPS35L, HSD17B3, FOXF1,
MUM1, CACNA2D2, CIZ1, ESRRG, ADCY7, AQP8, TRPM3, TMPRSS5, CD2, MCOLN3, RHO, ELOVL5, TRAPPC14, MAN1B1, UBE2O, CD79A, GP2, ZNF324, AGGF1, RAB3A, PLCL2, SERPINH1, B9D1, ADH6, IL1RN,
FGR, EPN1, RHOBTB3, PAX8, ANK1, FOSL2, AIM2, BMP8A, SGCD, QTRT1, DOCK10, PMEL, ENTPD1, ESR2, KLK12, VEZT, DMD, PCCA, HSPB1, CSF2, CRB1, TRIL, CD70, GLG1, GUCA1B,
NPHP4, DNAJB2, DNAJB4, IL7R, H1-3, SLC4A5, ORC4, PCYT1B, PADI2, KCNC4, SLC22A17, LRRC1, RAP1GAP, SETD4, MNMIP1, HSPA1A, ABCC6, EFNB3, CUBN, ADAMTS5, TNK2, MST1, RXRB, PLK3, SGSH

Down-regulated or lower (100):
ACTN3, ADAM30, ALG12, APBA1, APOL6, ARHGDIB, ATF7IP2, ATXN2, AURKC, BCAS4, BRIP1, BRME1, BTBD2, C3orf18, CA5BP1, CAV3, CCL16, CCNE1, CD180, CD82, CDKN1A, CIAO3, CLDN17, COPZ2, COQ4,
CST2, CYBA, DCLRE1A, DECR2, DLEU2, DOK3, DRP2, FCGRT, FOLR2, FOXD1, GATAD2A, GLMN, GLS2, GPR15, GRIP2, GSTT1, H2AC13, HAAO, HAND1, HP1BP3, HPGDS, HS3ST3A1, HYAL3, ID3, IGKV1D-13,
IL13RA2, IL15RA, IL18RAP, KDM5D, KIR2DS1, KLHL25, KLRK1, LENEP, LOC100128640, LOC339047, LOC728855, LOC92973, LRP3, LRRC32, LRRC37A4P, MGC5566, MSL2, MTERF4, MYOC, NIPAL2, NMB, OTUB2, PAGR1, PAX1, PCOLCE,
PCTP, PHC1, PLA2G10, PMEPA1, PODNL1, POLD4, PRDM14, RGSL1, RORC, SERPINB2, SLC25A28, SLC66A1, SLC66A3, SPAG4, SREBF1, STARD5, TBXT, TET3, TLR5, TMEM143, TRMT2A, ZFR2, ZNF394, ZNF671, ZNF747

Gene set: monorden-484
